Citalopram (hydrobromide)_SK-MEL-2
Homo sapiens, Harmonizome dataset Tahoe Therapeutics Tahoe 100M Perturbation Atlas

Citalopram (hydrobromide) perturbation in SK-MEL-2 cell line (Tahoe Therapeutics)

Set type: drug perturbation
Association: gene-drug perturbation associations by differential expression of gene following drug perturbation
Measurement: gene expression by RNA-seq

Increased expression (100):
- FN1 (fibronectin 1)
- IMMP2L (inner mitochondrial membrane peptidase subunit 2)
- LSAMP (limbic system associated membrane protein)
- RACK1 (receptor for activated C kinase 1)
- CHST11 (carbohydrate sulfotransferase 11)
- NRG3 (neuregulin 3)
- FLNA (filamin A)
- IGFBP3 (insulin like growth factor binding protein 3)
- NLGN1 (neuroligin 1)
- EEF2 (eukaryotic translation elongation factor 2)
- AKAP12 (A-kinase anchoring protein 12)
- RAD51B (RAD51 paralog B)
- CADM1 (cell adhesion molecule 1)
- FRMD4A (FERM domain containing 4A)
- TMTC2 (transmembrane O-mannosyltransferase targeting cadherins 2)
- MAML3 (mastermind like transcriptional coactivator 3)
- FNDC3B (fibronectin type III domain containing 3B)
- MSI2 (musashi RNA binding protein 2)
- DST (dystonin)
- AKT3 (AKT serine/threonine kinase 3)
- LRMDA (leucine rich melanocyte differentiation associated)
- LPP (LIM domain containing preferred translocation partner in lipoma)
- CDK6 (cyclin dependent kinase 6)
- TNNC1 (troponin C1, slow skeletal and cardiac type)
- FHIT (fragile histidine triad diadenosine triphosphatase)
- FMN1 (formin 1)
- MELTF (melanotransferrin)
- SOX6 (SRY-box transcription factor 6)
- PLEC (plectin)
- HDAC9 (histone deacetylase 9)
- EHBP1 (EH domain binding protein 1)
- EYA1 (EYA transcriptional coactivator and phosphatase 1)
- CNIH3 (cornichon family AMPA receptor auxiliary protein 3)
- DENND1A (DENN domain containing 1A)
- RERE (arginine-glutamic acid dipeptide repeats)
- AGAP1 (ArfGAP with GTPase domain, ankyrin repeat and PH domain 1)
- ATP1A4 (ATPase Na+/K+ transporting subunit alpha 4)
- HDAC4 (histone deacetylase 4)
- SEPTIN9 (septin 9)
- SREBF2 (sterol regulatory element binding transcription factor 2)
- DIP2C (DIP2 acetate--CoA ligase C (putative))
- NPAS2 (neuronal PAS domain protein 2)
- BACE2 (beta-secretase 2)
- ZBTB20 (zinc finger and BTB domain containing 20)
- RPL3 (ribosomal protein L3)
- ZMIZ1 (zinc finger MIZ-type containing 1)
- PRKCSH (PRKCSH beta subunit of glucosidase II)
- CNKSR3 (CNKSR family member 3)
- ST6GAL1 (ST6 beta-galactoside alpha-2,6-sialyltransferase 1)
- PFKFB4 (6-phosphofructo-2-kinase/fructose-2,6-biphosphatase 4)
- SLC39A11 (solute carrier family 39 member 11)
- INPP5F (inositol polyphosphate-5-phosphatase F)
- CD109 (CD109 molecule)
- TCOF1 (treacle ribosome biogenesis factor 1)
- ITPR1 (inositol 1,4,5-trisphosphate receptor type 1)
- ARHGEF11 (Rho guanine nucleotide exchange factor 11)
- OSBPL10 (oxysterol binding protein like 10)
- IGF1R (insulin like growth factor 1 receptor)
- LEF1 (lymphoid enhancer binding factor 1)
- PHF14 (PHD finger protein 14)
- IGF2BP2 (insulin like growth factor 2 mRNA binding protein 2)
- GRIK5 (glutamate ionotropic receptor kainate type subunit 5)
- HNRNPC (heterogeneous nuclear ribonucleoprotein C)
- SMYD3 (SET and MYND domain containing 3)
- RNF213 (ring finger protein 213)
- PRELID2 (PRELI domain containing 2)
- TRIM2 (tripartite motif containing 2)
- TRIM33 (tripartite motif containing 33)
- DPP6 (dipeptidyl peptidase like 6)
- PRRC2B (proline rich coiled-coil 2B)
- FMNL2 (formin like 2)
- HNRNPA2B1 (heterogeneous nuclear ribonucleoprotein A2/B1)
- FTH1 (ferritin heavy chain 1)
- ZC3H7B (zinc finger CCCH-type containing 7B)
- LINC02798 (long independently transcribed non-coding RNA 2798)
- HIPK2 (homeodomain interacting protein kinase 2)
- MAML2 (mastermind like transcriptional coactivator 2)
- LINGO2 (leucine rich repeat and Ig domain containing 2)
- SLC25A24 (solute carrier family 25 member 24)
- JARID2 (jumonji and AT-rich interaction domain containing 2)
- NFE2L1 (NFE2 like bZIP transcription factor 1)
- CDH13 (cadherin 13)
- MAGI2 (membrane associated guanylate kinase, WW and PDZ domain containing 2)
- OPHN1 (oligophrenin 1)
- TBC1D22A (TBC1 domain family member 22A)
- L3MBTL4 (L3MBTL histone methyl-lysine binding protein 4)
- RNF144A (ring finger protein 144A)
- MACF1 (microtubule actin crosslinking factor 1)
- PHLDA1 (pleckstrin homology like domain family A member 1)
- SF3B1 (splicing factor 3b subunit 1)
- SH3PXD2A (SH3 and PX domains 2A)
- ERGIC1 (endoplasmic reticulum-golgi intermediate compartment 1)
- UBE2G2 (ubiquitin conjugating enzyme E2 G2)
- CALD1 (caldesmon 1)
- GALNT18 (polypeptide N-acetylgalactosaminyltransferase 18)
- WDR27 (WD repeat domain 27)
- TNIK (TRAF2 and NCK interacting kinase)
- KIRREL1 (kirre like nephrin family adhesion molecule 1)
- CD59 (CD59 molecule (CD59 blood group))
- PPFIBP1 (PPFIB scaffold protein 1)

Decreased expression (100):
- GAPDH (glyceraldehyde-3-phosphate dehydrogenase)
- VIM (vimentin)
- HSPA5 (heat shock protein family A (Hsp70) member 5)
- SQSTM1 (sequestosome 1)
- HSP90AA1 (heat shock protein 90 alpha family class A member 1)
- ICAM1 (intercellular adhesion molecule 1)
- NPM1 (nucleophosmin 1)
- HSP90B1 (heat shock protein 90 beta family member 1)
- SPAG9 (sperm associated antigen 9)
- CD44 (CD44 molecule (IN blood group))
- MT2A (metallothionein 2A)
- UBC (ubiquitin C)
- PKM (pyruvate kinase M1/2)
- TXNRD1 (thioredoxin reductase 1)
- ANKRD1 (ankyrin repeat domain 1)
- HSP90AB1 (heat shock protein 90 alpha family class B member 1)
- ELL2 (elongation factor for RNA polymerase II 2)
- RPS6 (ribosomal protein S6)
- TM4SF1 (transmembrane 4 L six family member 1)
- CTNNA1 (catenin alpha 1)
- PGK1 (phosphoglycerate kinase 1)
- MSN (moesin)
- ERC2 (ELKS/RAB6-interacting/CAST family member 2)
- GBE1 (1,4-alpha-glucan branching enzyme 1)
- STAT1 (signal transducer and activator of transcription 1)
- TENM1 (teneurin transmembrane protein 1)
- NAP1L1 (nucleosome assembly protein 1 like 1)
- NAMPT (nicotinamide phosphoribosyltransferase)
- ENO1 (enolase 1)
- ANXA2 (annexin A2)
- RPS3 (ribosomal protein S3)
- EIF1 (eukaryotic translation initiation factor 1)
- RTN4 (reticulon 4)
- GOLGA4 (golgin A4)
- LAMP2 (lysosome associated membrane protein 2)
- OXSR1 (oxidative stress responsive kinase 1)
- ARL6IP1 (ARL6 interacting reticulophagy regulator 1)
- RPL38 (ribosomal protein L38)
- ABL2 (ABL proto-oncogene 2, non-receptor tyrosine kinase)
- TFPI2 (tissue factor pathway inhibitor 2)
- MAP4 (microtubule associated protein 4)
- MAP1LC3B (microtubule associated protein 1 light chain 3 beta)
- NUCKS1 (nuclear casein kinase and cyclin dependent kinase substrate 1)
- PLOD2 (procollagen-lysine,2-oxoglutarate 5-dioxygenase 2)
- NAV2 (neuron navigator 2)
- SEPTIN7 (septin 7)
- CALM2 (calmodulin 2)
- CCND1 (cyclin D1)
- CENPF (centromere protein F)
- ACTG1 (actin gamma 1)
- SERPINE2 (serpin family E member 2)
- ZFAND3 (zinc finger AN1-type containing 3)
- PTMA (prothymosin alpha)
- PPFIA1 (PPFI scaffold protein A1)
- CTNNB1 (catenin beta 1)
- SFTPA2 (surfactant protein A2)
- RPS23 (ribosomal protein S23)
- TOP2A (DNA topoisomerase II alpha)
- CXCL8 (C-X-C motif chemokine ligand 8)
- KDM3A (lysine demethylase 3A)
- SLC38A1 (solute carrier family 38 member 1)
- CLINT1 (clathrin interactor 1)
- EMP1 (epithelial membrane protein 1)
- RPS27A (ribosomal protein S27a)
- NDRG1 (N-myc downstream regulated 1)
- ADAM17 (ADAM metallopeptidase domain 17)
- RPS13 (ribosomal protein S13)
- TSC22D2 (TSC22 domain family member 2)
- AP2B1 (adaptor related protein complex 2 subunit beta 1)
- RPL32 (ribosomal protein L32)
- CANX (calnexin)
- RPLP1 (ribosomal protein lateral stalk subunit P1)
- ATP13A3 (ATPase 13A3)
- FTL (ferritin light chain)
- WSB1 (WD repeat and SOCS box containing 1)
- YWHAZ (tyrosine 3-monooxygenase/tryptophan 5-monooxygenase activation protein zeta)
- XRCC6 (X-ray repair cross complementing 6)
- RPS2 (ribosomal protein S2)
- CHD4 (chromodomain helicase DNA binding protein 4)
- PNPLA8 (patatin like domain 8, phospholipase A2)
- POTEF (POTE ankyrin domain family member F)
- RPS8 (ribosomal protein S8)
- TPT1 (tumor protein, translationally-controlled 1)
- GARS1 (glycyl-tRNA synthetase 1)
- ASPH (aspartate beta-hydroxylase)
- ANLN (anillin, actin binding protein)
- RPL28 (ribosomal protein L28)
- IPO7 (importin 7)
- SUCO (SUN domain containing ossification factor)
- H3-3B (H3.3 histone B)
- PRRC2C (proline rich coiled-coil 2C)
- HSPA9 (heat shock protein family A (Hsp70) member 9)
- VMP1 (vacuole membrane protein 1)
- RPLP2 (ribosomal protein lateral stalk subunit P2)
- PNRC1 (proline rich nuclear receptor coactivator 1)
- RASAL2 (RAS protein activator like 2)
- ALCAM (activated leukocyte cell adhesion molecule)
- RPS12 (ribosomal protein S12)
- HIVEP2 (HIVEP zinc finger 2)
- TPX2 (TPX2 microtubule nucleation factor)
